CPC006 SKMEL28 6H-bi 2536-10.0
Homo sapiens, Enrichr library LINCS L1000 Chem Pert

Set type: genes differentially expressed after treatment with a drug or compound
Resource: https://clue.io/

Up-regulated or higher (94):
JMJD7, STAMBP, IDH3B, CPNE3, CORO1A, MARS1, NR4A3, KCNK10, NOX4, H2AC11, CBFA2T2, NAXD, DNASE2, P2RY13, CDC14B, RAB3GAP2, TLCD3A, ERC2-IT1, EDEM3, CA12, DNAJC22, ATRX, LEPR, CCDC59, DSG2,
RAB11FIP2, C11orf71, LHCGR, ABCA5, ATP1A1, NABP1, ZNF862, PIK3R3, STUM, HNRNPA3, CCR1, C6orf62, FDFT1, ITGB3, ATP6V0E1, CEP170, TGFBR2, CALU, PKP3, EPOR, ZNF91, GTF2E2, EDEM2, FOXC2, C1QA,
ANKRA2, GTF2H3, CMPK1, CRISP1, IGHM, CLTA, HADHA, ARHGAP11A, BATF, ELL2, EEF1D, NPM1, ARHGAP28, TMEM230, CAPN10, ITGB4, CLPX, UBQLN2, GULP1, COPZ2, EPS8L1, MELK, CD24, MOG, KBTBD11,
HLA-DRA, C1QB, CSF3R, ALAD, APPBP2, CCDC22, CASQ2, CIZ1, ENPP1, NOTCH1, CYP2C9, CAPN9, MFNG, OGFRL1, PRCP, APMAP, BAP1, JUN, ABR

Down-regulated or lower (45):
- ACHE (acetylcholinesterase (Yt blood group))
- ALDH6A1 (aldehyde dehydrogenase 6 family member A1)
- APOBEC3G (apolipoprotein B mRNA editing enzyme catalytic subunit 3G)
- ATP2B1 (ATPase plasma membrane Ca2+ transporting 1)
- ATP6V0C (ATPase H+ transporting V0 subunit c)
- ATP6V1D (ATPase H+ transporting V1 subunit D)
- ATXN1 (ataxin 1)
- AURKA (aurora kinase A)
- BABAM2 (BRISC and BRCA1 A complex member 2)
- BAD (BCL2 associated agonist of cell death)
- BBIP1 (BBSome interacting protein 1)
- BCR (BCR activator of RhoGEF and GTPase)
- BECN1 (beclin 1)
- BICD2 (BICD cargo adaptor 2)
- CACNA1I (calcium voltage-gated channel subunit alpha1 I)
- CAD (carbamoyl-phosphate synthetase 2, aspartate transcarbamylase, and dihydroorotase)
- CD6 (CD6 molecule)
- CDK5RAP3 (CDK5 regulatory subunit associated protein 3)
- CLPP (caseinolytic mitochondrial matrix peptidase proteolytic subunit)
- CNDP2 (carnosine dipeptidase 2)
- CPNE6 (copine 6)
- DAXX (death domain associated protein)
- DMAC2L (distal membrane arm assembly component 2 like)
- EPRS1 (glutamyl-prolyl-tRNA synthetase 1)
- FOXG1 (forkhead box G1)
- FUT9 (fucosyltransferase 9)
- GATA3 (GATA binding protein 3)
- GPAA1 (glycosylphosphatidylinositol anchor attachment 1)
- GRIN1 (glutamate ionotropic receptor NMDA type subunit 1)
- HLA-DRA (major histocompatibility complex, class II, DR alpha)
- IFNA2 (interferon alpha 2)
- IGFBP3 (insulin like growth factor binding protein 3)
- JADE2 (jade family PHD finger 2)
- KDSR (3-ketodihydrosphingosine reductase)
- KLK8 (kallikrein related peptidase 8)
- KRT5 (keratin 5)
- LSM5 (LSM5 homolog, U6 small nuclear RNA and mRNA degradation associated)
- MTCL1 (microtubule crosslinking factor 1)
- PCM1 (pericentriolar material 1)
- PGM1 (phosphoglucomutase 1)
- RAB21 (RAB21, member RAS oncogene family)
- RFX5 (regulatory factor X5)
- RUVBL1 (RuvB like AAA ATPase 1)
- TACC2 (transforming acidic coiled-coil containing protein 2)
- TBC1D31 (TBC1 domain family member 31)
